Oleic acid_NCI-H23
Homo sapiens, Harmonizome dataset Tahoe Therapeutics Tahoe 100M Perturbation Atlas

Oleic acid perturbation in NCI-H23 cell line (Tahoe Therapeutics)

Set type: drug perturbation
Association: gene-drug perturbation associations by differential expression of gene following drug perturbation
Measurement: gene expression by RNA-seq

Increased expression (100):
- AKAP12 (A-kinase anchoring protein 12)
- HSP90AB1 (heat shock protein 90 alpha family class B member 1)
- GRAMD1B (GRAM domain containing 1B)
- EEF2 (eukaryotic translation elongation factor 2)
- THSD4 (thrombospondin type 1 domain containing 4)
- ERRFI1 (ERBB receptor feedback inhibitor 1)
- OSMR (oncostatin M receptor)
- YBX3 (Y-box binding protein 3)
- TXNRD1 (thioredoxin reductase 1)
- MCL1 (MCL1 apoptosis regulator, BCL2 family member)
- PRKDC (protein kinase, DNA-activated, catalytic subunit)
- EIF4G3 (eukaryotic translation initiation factor 4 gamma 3)
- HERC4 (HECT and RLD domain containing E3 ubiquitin protein ligase 4)
- IGF1R (insulin like growth factor 1 receptor)
- DOCK5 (dedicator of cytokinesis 5)
- KRT18 (keratin 18)
- PDE4D (phosphodiesterase 4D)
- IMMP2L (inner mitochondrial membrane peptidase subunit 2)
- ITGB1 (integrin subunit beta 1)
- HNRNPA2B1 (heterogeneous nuclear ribonucleoprotein A2/B1)
- ITPR2 (inositol 1,4,5-trisphosphate receptor type 2)
- MACF1 (microtubule actin crosslinking factor 1)
- EXOC4 (exocyst complex component 4)
- KPNA4 (karyopherin subunit alpha 4)
- AGAP1 (ArfGAP with GTPase domain, ankyrin repeat and PH domain 1)
- TPM3 (tropomyosin 3)
- TRIP12 (thyroid hormone receptor interactor 12)
- RAD51B (RAD51 paralog B)
- EEF1A1 (eukaryotic translation elongation factor 1 alpha 1)
- MYH9 (myosin heavy chain 9)
- AHNAK (AHNAK nucleoprotein)
- TRIO (trio Rho guanine nucleotide exchange factor)
- SYNE2 (spectrin repeat containing nuclear envelope protein 2)
- PPP6R3 (protein phosphatase 6 regulatory subunit 3)
- ERC1 (ELKS/RAB6-interacting/CAST family member 1)
- PITPNC1 (phosphatidylinositol transfer protein cytoplasmic 1)
- ATP11A (ATPase phospholipid transporting 11A)
- STAT1 (signal transducer and activator of transcription 1)
- ANO6 (anoctamin 6)
- HIVEP2 (HIVEP zinc finger 2)
- EIF2AK2 (eukaryotic translation initiation factor 2 alpha kinase 2)
- DST (dystonin)
- NF1 (neurofibromin 1)
- SEMA3C (semaphorin 3C)
- PDE10A (phosphodiesterase 10A)
- ERO1A (endoplasmic reticulum oxidoreductase 1 alpha)
- SMURF2 (SMAD specific E3 ubiquitin protein ligase 2)
- ELL2 (elongation factor for RNA polymerase II 2)
- WNK1 (WNK lysine deficient protein kinase 1)
- LRPPRC (leucine rich pentatricopeptide repeat containing)
- VCL (vinculin)
- JMJD1C (jumonji domain containing 1C)
- TANC2 (tetratricopeptide repeat, ankyrin repeat and coiled-coil containing 2)
- TFPI2 (tissue factor pathway inhibitor 2)
- RIMS2 (regulating synaptic membrane exocytosis 2)
- EXT1 (exostosin glycosyltransferase 1)
- HMGA2 (high mobility group AT-hook 2)
- YAP1 (Yes1 associated transcriptional regulator)
- ZFAND3 (zinc finger AN1-type containing 3)
- CDK17 (cyclin dependent kinase 17)
- ADAR (adenosine deaminase RNA specific)
- PDLIM5 (PDZ and LIM domain 5)
- SMAD3 (SMAD family member 3)
- TAS2R14 (taste 2 receptor member 14)
- PTK2 (protein tyrosine kinase 2)
- ASH1L (ASH1 like histone lysine methyltransferase)
- STC1 (stanniocalcin 1)
- SPTBN1 (spectrin beta, non-erythrocytic 1)
- SLC4A7 (solute carrier family 4 member 7)
- YWHAZ (tyrosine 3-monooxygenase/tryptophan 5-monooxygenase activation protein zeta)
- MTHFD1L (methylenetetrahydrofolate dehydrogenase (NADP+ dependent) 1 like)
- CSGALNACT1 (chondroitin sulfate N-acetylgalactosaminyltransferase 1)
- ASAP1 (ArfGAP with SH3 domain, ankyrin repeat and PH domain 1)
- PLEC (plectin)
- FMNL2 (formin like 2)
- MDGA2 (MAM domain containing glycosylphosphatidylinositol anchor 2)
- EIF4G2 (eukaryotic translation initiation factor 4 gamma 2)
- ATXN1 (ataxin 1)
- PHLDB2 (pleckstrin homology like domain family B member 2)
- BNIP3L (BCL2 interacting protein 3 like)
- ITGA2 (integrin subunit alpha 2)
- BZW1 (basic leucine zipper and W2 domains 1)
- GBE1 (1,4-alpha-glucan branching enzyme 1)
- CSDE1 (cold shock domain containing E1)
- DNAJA1 (DnaJ heat shock protein family (Hsp40) member A1)
- SVIL (supervillin)
- SIPA1L1 (signal induced proliferation associated 1 like 1)
- ACTG1 (actin gamma 1)
- RERE (arginine-glutamic acid dipeptide repeats)
- FNDC3B (fibronectin type III domain containing 3B)
- NFE2L2 (NFE2 like bZIP transcription factor 2)
- WWOX (WW domain containing oxidoreductase)
- NPM1 (nucleophosmin 1)
- ZSWIM6 (zinc finger SWIM-type containing 6)
- KTN1 (kinectin 1)
- VMP1 (vacuole membrane protein 1)
- TIPARP (TCDD inducible poly(ADP-ribose) polymerase)
- CCND2 (cyclin D2)
- SFPQ (splicing factor proline and glutamine rich)
- RAB7A (RAB7A, member RAS oncogene family)

Decreased expression (100):
TMSB10, RPS3, RPL35A, RPL37A, PTMA, GAPDH, HSPA5, RPL37, RPS29, WSB1, RPS8, RPLP2, RPL26, RPS19, RPS12, RPLP1, RPS27, RPL9, TPT1, RPL36, RPS21, RPL31, VIM, RPL36A, MT2A,
RPS6, HSP90B1, RPS27A, RPS25, RPL11, FTL, RPL28, RPS13, RPL23, RPL12, PFN1, RPS10, RPS15, RPL8, RPS23, RPL5, RPLP0, EIF1, RPS24, GOLGA4, MYL12B, VDAC1, RPL38, RPL13A, EIF5B,
MYL12A, ACBD3, RACK1, HMGA1, GFPT1, RPS14, PPDPF, WASF2, TMEM165, PNISR, RPL30, RSF1, RPS16, RPL32, COX7A2, RAN, RTN4, NAP1L1, MTDH, RPS20, NACA, ROMO1, PPIG, IGF2, HNRNPH1,
IKBIP, RPL7A, TAF1D, NUCKS1, UQCRB, EIF2S2, CHCHD2, ATP5MC2, RPL34, SLC25A5, PSMA7, RPL27, S100A11, LAMTOR5, TOMM7, SRSF11, COX6A1, GARS1, SLC25A36, GSTP1, RPS17, SEC61G, HSPB1, COX16, ARF4
